Organism: Homo sapiens
Source: Harmonizome dataset CM4AI KOLF21J CRISPRi Gene Perturbation Atlas
Set type: gene perturbation
Association: gene-gene perturbation associations by differential expression of gene A following perturbation of gene B
Measurement: gene expression by RNA-seq

Increased expression (229):
BSND, UMOD, SLC25A41, GJA10, GJB1, PAX7, LYVE1, FNDC7, GRIA2, SFXN3, MYBPC3, PCDHGB3, UNC13C, BTN1A1, IL22RA1, CABP4, TRIM15, NDST4, RAX, PCDHB1, PRODH2, HES7, MFAP4, SHCBP1L, MAS1,
TNFSF4, NPR3, RBP4, TMEM52B, NEUROD2, NLRP11, GALNT5, AOC1, SPN, HLA-DPA1, FAM90A11, PLXNB3, BAAT, BSX, OR2AJ1, ZNF324B, KCNE2, DLX4, NPIPA8, PTK6, CEACAM21, DRC11L, SMIM41, SELP, CES4A,
TMOD4, YIPF7, FRG2C, C9orf43, APOBEC3H, MYZAP, DEPP1, CCN5, PLAAT2, CIMIP2C, EPCIP, TEX53, ANKRD42-DT, C8orf90, C4orf54, STPG3, GARIN6, TAFA3, C1QTNF9B, ASB9, TNFRSF19, MAP1LC3C, IZUMO1, ELAVL4, TMPRSS11F,
ABCC3, MYBPHL, SPOCK2, GPR55, MAG, CACNA1S, GJD2, MYEOV, MYPN, DOK2, GCSAM, ZNF705B, DLK1, WNT9B, PGLYRP2, NR0B1, IGFL3, C17orf78, ZNF471, NOG, CST4, CERKL, EFCAB9, BTNL3, GLOD5,
SLC38A3, MAP3K19, LHX2, BCL2L15, CNTF, NKX6-2, GABRD, TBPL2, RPA4, LCT, MYLK2, TMEM132D, CLEC1A, CAMK2B, CAMK2A, PRM1, ZCCHC12, ZC3H11D, CHIT1, CTSF, SLCO2B1, GPR62, NT5DC4, TF, ADGRD1,
VWA3A, SOSTDC1, ADAM7, CPA2, ALDH3B1, MAB21L1, COX6A2, DRD3, PCDHGA2, P2RY13, ITGB2, IFITM10, MB, MLC1, STH, FUT6, POTEF, FITM1, ROM1, CARNS1, CHAT, GOLGA8M, IL33, TAS2R46, KRTAP8-1,
OR52N5, LRRC26, SLC37A2, SLX1B, ALPP, SLX1A, SCN3A, NUTM2B, GBX1, LAMB4, ECM1, SUN3, DNAJC22, ACKR2, DEFB135, ACKR3, HSPB9, KIF4B, TMIGD3, TYW5, KCNMB1, TRIM38, MYBL1, DUSP11, ST8SIA2,
LCORL, P4HA1, PAPPA2, GNRH1, NEMP1, FAM209B, LRRC43, MAP2K5, GMPPA, GGH, PPP1R1A, EPB41L5, NCOA1, SYNDIG1, NACAD, FDXACB1, PRSS36, CCNQ, CA9, TNK1, NOTCH3, HDDC2, RTL8A, FGFR2, FNDC3A,
C1orf74, COL12A1, OGFOD1, SP4, GDF11, MRPS35, ACVR2B, CLOCK, TMEM138, HERC1, SNAP23, RHEBL1, ADARB2, ARK2C, MAP1B, LRIG2, AMBRA1, DBF4B, IGF2BP3, STRIP1, SMAP2, MICU3, ADSS1, DECR2, TAF11,
ADD2, SRP72, DTX4, AMOTL2

Decreased expression (118):
SYNM MUC19 OPN1SW CA4 LRRC63 CALY FUT1 ZCWPW1 NUTM1 NCCRP1 ZNF74 ZNF285 ENPP3 HES3 ATP13A4 SCARA5 SLC23A3 CYP3A43 PADI2 KCNK13 AIPL1 ZBTB42 MUC20 SNAI2 FAM161B
SPAM1 NPNT TENT5D ATP10B TMEM225B LHX8 ZNF415 DNAAF19 CIROZ SLC17A6 GCNT3 ANKRD53 LSMEM1 HSPA1L CALHM2 CLEC4G AWAT1 HYKK CCL2 ERH SSUH2 C1QTNF7 KCNJ12 ING2 XRN2
SNX18 HPS1 CCDC160 RXYLT1 GMDS MPP1 SUSD5 YWHAH ARL9 PLXDC1 IRX3 MYOZ1 RIN2 AGER BEST2 RNF20 ELOB RCC1L PCDHB3 DTYMK C12orf60 SLC10A7 HVCN1 TYK2 SEMA4A
HLA-C RASD2 CDNF SEPTIN6 THSD7B SNX11 FBLN7 RGN TCP11L2 MAP1A TTLL10 BORA TAFA2 MAFF EIF4A3 ERCC8 FOS FTCD IRAK1 ZMAT2 NPRL2 FANCB SPHK2 INA BRICD5
FAM89B ENTPD2 SLC25A16 ZNF230 H2BC13 AZU1 PPP1R3C SULT6B1 MRPL36 AKAP19 ATP2A1 NCKIPSD RHOBTB3 MMGT1 B2M SLC25A40 NSD2 PACRGL

Gene list: CFL2
cofilin 2 (muscle). This gene encodes an intracellular protein that is involved in the regulation of actin-filament dynamics. This protein is a major component of intranuclear and cytoplasmic actin rods. It can bind G- and F-actin in a 1:1 ratio of cofilin to actin, and it reversibly controls actin polymerization and depolymerization in a pH-dependent manner. Mutations in this gene cause nemaline myopathy type 7, a form of congenital myopathy. Alternative splicing results in multiple transcript variants. [provided by RefSeq, Jul 2009] (NCBI Entrez Gene Database, 1073)
